Organism: Rattus norvegicus
Source: Enrichr library DrugMatrix
Set type: genes differentially expressed in rat or human cells and tissues after a compound
Resource: https://ntp.niehs.nih.gov/drugmatrix/

Up-regulated or higher (285):
Abcb11, Abhd14b, Acad8, Acads, Ace, Acp3, Acsl4, Acsm2, Adam10, Adgre5, Adora1, Adra1b, Adtrp, Agt, Ak3, Akr1a1, Akr1d1, Akr7a3, Anxa5, Aox1, Apoa1, Apoc1, ARD1, Arf5, Arg1,
Arl1, Arl5a, Armc10, Asgr2, Asic3, Asns, Atp5f1d, Atp5mc2, Atp5po, Baat, Bckdhb, Bri3, Bsg, Btf3, C1qbp, C8b, Calm3, Canx, Capn15, Cc2d1b, Ccng1, Ccr5, Cd3d, Cdc45, Cdkn2c,
Cdo1, Cfi, Chac1, Cisd1, Cited4, Clu, Cnn3, Copb2, Cope, Cpt1a, Creg1, Crym, Cstb, Cth, Ctsl, Cyb5a, Cycs, Cyp2c6, Cyp2f4, Cyp3a23-3a1, Dao, Dcxr, Decr1, Degs1, Dhrs7,
Dio1, Dmgdh, Echs1, Eef1b2, Eif2s1, Eif2s2, Eif3g, Eif3h, Eif4a1, Eif4ebp1, Enpp2, Ephx1, Exosc5, Fahd2a, Fbxo9, Fem1b, Fkbp11, Fkbp1a, Fn1, Ftcd, Gabarap, Gars1, Gdi2, Gemin6, Ghdc,
Glyatl2, Gmppa, Gne, Grhpr, Gstm1, Haao, Hacl1, Havcr1, Herpud1, Higd2a, Hnrnpk, Hprt1, Hsd17b2, Hspe1, Igfbp2, Inmt, Isyna1, Itih3, Katnbl1, Kcna2, Klkb1, Kmt2b, Lage3, Lamp1, Lamp2,
Lamtor2, Lars1, Ldlr, Lmcd1, LOC679725, Luc7l2, Macrod1, Manf, Mapk14, Mat1a, Mbd3, Med25, Mgat2, Mgmt, Mgst1, Mif, Mobp, Mphosph8, Mrps5, Mst1, Naxd, Ncln, Nedd8, Nipsnap1, Nme2,
Nnt, Nop53, Npm1, Nr0b2, Nsa2, Nudt4, Nupr1, Olig1, Orm1, Osbpl9, Otc, P4hb, Pabir1, Park7, Pbld1, Pccb, Pdia4, Pemt, Perp, Pfkfb1, Pgam1, Pgap6, Pgrmc1, Plau, Pnpla2,
Pold4, Ppa1, Ppm1f, Ppp1ca, Ppp2r1b, Prdx1, Prdx4, Prelid1, Proc, Psma6, Psmc1, Rab11a, Rab3ip, Rai14, Rbm25l1, Rexo2, RGD1561181, RGD1563521, Rheb, Rnasek, Rpl10, Rpl10a, Rpl18, Rpl21, Rpl23,
Rpl29, Rpl32, Rpl35a, Rpl39, Rpl6, Rps10, Rps11, Rps15, Rps17, Rps19, Rps20, Rps3a, Rps5, Rps6, Rps8, Rpsa, Rrp7a, S100a16, S100b, Sars1, Sdf2l1, Sds, Sec11a, Sec31a, Selenbp1,
Selenow, Serpina3m, Serpina3n, Serpini2, Shmt2, Slc25a3, Slc27a2, Slc37a4, Slc3a2, Slc40a1, Slc5a1, Slc7a7, Smad5, Snrpel1, Sparc, Spcs3, Spon2, Srm, Srsf11, Ssr2, Ssr3, Stap2, Stard10, Sub1, Taldo1,
Tas1r2, Tcp1, Timm13, Timm17a, Timm23, Tln2, Tmed2, Tmem147, Tmem205, Tmem98, Tmt1a, Tnf, Tnfrsf9, Tnfsf12, Tpsb2, Tpt1, Tram1, Trappc6a, Trir, Trnt1, Tsku, Ube2b, Ubqln4, Ugdh, Ugp2,
UGT1A6, Ugt2b15, Use1, Vps25, Vps29, Vps33b, Vps51, Wdr12, Xylb, Yars1

Down-regulated or lower (315):
Stat2 Prdx2 Sult1e1 Plac8 Rcl1 Asgr1 Gck Serp1 Atp1b1 Fetub Ece1 Sdf4 Tyrobp Hnrnpm Atp5mc3 Rida Adipor2 Slc7a9 Pts Swi5 Timm10 Srd5a1 Tmem256 Hp Cyp1a2
Pon2 Akr1c14 Ctsf Adss2 Psmg1 Mpc1 Sar1b Crat Mrpl28 Napa Vtn Ehhadh Atf3 Pnrc1 Ces1c Ube2l6 HSD3B Cpb2 C1qc Cyp3a18 Rbp1 Xpo7 Acadm Chpt1 Rdh11
Pnp Psmb10 Macroh2a1 Wbp1l Acaa2 Cd302 Stt3b Mtarc2 Serpina3c Itih4 Avpr1a Abcb6 Sdhd Lyz2 Gusb Rnls Urah Mdh2 F5 Hrg Popdc2 HIST1H4B Bola1 Mrps23 Dhrs3
C9 C4bpb Fabp7 Sfr1 Prg2 Babam2 Cul3 Tspan31 Vkorc1 As3mt Wfdc2 Upb1 Slc6a13 Tubb4b Sult2a1 Bkgd Acly Rcbtb2 Eci3 Slc10a1 Pdia5 C2 Nlgn2 Fmo5 Hacd2
Msrb1 Prodh2 Ier2 Rpl12 Adora3 Hmga2 Abcc6 Serf2 LOC100125365 Isca2 Rnase4 Abcc2 Pttg1ip Cyp7a1 Prph Csrp1 Psme2 Tmcc2 Crem Slc19a2 Pgrmc2 Tm4sf4 Il33 Psmb4 Fads1
Uox Zfand6 Ankrd13c Gys2 Cdc50a Apoa2 Hsd17b6 Hmgcr Pxmp2 Igfbp3 Tmem135 Gls2 Lrp1 Aadac Fbxo7 C4bpa Osgin1 Btbd2 Fdft1 Acsl1 Slc16a1 Ndufb11 Mag Laptm4b Nt5e
Apcs Cyp2c11 Pon1 Cyp51 Acss2 C13h1orf115 Tst Sptbn1 Gc Fads2 Cyp4f6 Csad Anxa1 Msmo1 Abhd2 Lipc Rab17 Serping1 Clpx Lypla1 Idi1 Mgat4b Prodh1 Ca3 Fabp1
Scarb1 Tmem254 Nrep Urod Psmb9 Selenof RGD1564906 Nit1 Tgoln2 Hmgcs1 Slc38a3 Sdhb Tmem14c Hadh Tmed7 Gclm RGD1565157 Phb2 Spp2 S100a9 Alas2 Smpd1 RGD1309362 Tmem150a Pdia3
Ldha Alcam Npc2 Alad Gnmt Hao2 Samm50 Pitpnb Serpind1 Btg2 Erp29 Gadd45a Cela1 Tmem97 Pebp1 Aldh3a2 Uqcrc2 Dgat2 Atp5f1a Map2k5 Cpa1 Sod1 Glul Mcee Gbe1
Cdh1 Oaf Plpp3 Snrnp25 Gsta2 Carhsp1 Glod5 Dnajc3 Serpina10 Ndufaf8 Txn1 Acox1 Ccl6 Fgfr2 Trappc1 Echdc1 C3 Papss2 Selenop Ddc Tmem176a Gprc5c Maob Cyp17a1 Slc22a18
Ldhal1 Oas1k Esd Slc25a25 LOC120101643 Cmbl LOC302085 Psme1 Fcna Cd36 Scp2 Stmn1 Gsta3 Sumo3 Rarres2 Dynlt3 CES5 Cyp2c22 Chmp5 Gckr Pigr Ebp Cyp2e1 Psma5 Fasn
Lhpp Arap1 Etfb Pc RGD1565889 Cox5a Tacr1 Cp Pecr Gamt Nsdhl Cxcl1 Adh1c Pmvk Plg Sc5d Slc22a7 Acadl Apoa5 Pgk1 Ethe1 Tars1 Comt C1s Ubl3
Mvd Uqcrh Rnaset2 Acat1 Tsc22d1 Sult1a1 Stmp1 Emc2 F10 Slc22a1 Pah Nfe2l2 Ctsc Cib2 Txndc15

Set: Diethylstilbestrol-2.8 mg/kg in Corn Oil-Rat-Liver-5d
